Organism: Homo sapiens
Source: Enrichr library Diabetes Perturbations GEO 2022
Set type: genes differentially expressed in disease samples or models against controls
Resource: https://appyters.maayanlab.cloud/#/Gene_Expression_T2D_Signatures

Up-regulated or higher (214):
NAPRT, ARHGEF15, N4BP3, CARD6, FGR, TAX1BP3, SEMA3G, FOXF1, ANXA3, HMCN1, KDM4D, LY75, MATN3, SERPINA1, CALCRL, IL15RA, GIMAP4, ADCY4, TBX3, ZNF613, GRAP, HEYL, WNT4, THAP1, CCDC68,
EDNRA, EFCC1, ATOH8, EDN1, CKMT2, FOXQ1, C2CD4C, ISG15, OMD, MAP2K3, NMI, AMY2A, FHL5, GIMAP7, SERPINH1, PSMB10, COX7A1, CXCR5, CAPN12, IFT56, LRRC32, ZNF600, ISM1, HIGD1B, GPX3,
ZIC4, MGME1, ADAM21, GATA2, SMAGP, SOX17, LSR, KRT26, CAPN9, SMAD9, NLRX1, ZNF230, PEAR1, RUNDC3B, CLEC4E, PLP2, OTULIN, PGR, CTHRC1, ZNF701, FAM110D, CMTM8, NT5DC2, OAS1, OGFOD2,
COL3A1, TMEM79, KLF2, ZNF709, ECSCR, GNG5, ANXA9, ADAMTS6, POLG2, ITGA5, DRAM1, CCDC134, ZNF707, CLIC5, HHEX, GPC3, MELTF, GNG11, NOSTRIN, FOXF2, HYAL2, PKN3, CD58, CRIPTO, CBX2,
BMP6, TSPAN4, SHE, CAV1, ARHGAP17, CDC26, SLCO2A1, BCL6B, EGFL7, TNFRSF6B, FAAH2, FAM228A, MYL9, TIE1, FBXL6, ERVMER34-1, CCDC39, NOL11, NFIL3, TEK, LMCD1, IRF5, GJA5, SH2D3C, PMAIP1,
ORMDL2, MED26, AFAP1L1, ID3, ROBO4, KIF26A, NID2, DLL4, OLFML1, RAMP2, NAGS, MYCT1, HAPLN3, ZIC5, TXNDC5, ETS1, ALX3, ARHGAP18, ZIC2, ZMYND19, IL1R1, TINAGL1, ALPL, ST6GALNAC1, PTGDR2,
CASP1, MYO7B, FAM89A, IL27RA, IL18R1, CHCHD1, TES, PABPC4L, SLFN11, TGFB1I1, EMD, DUSP23, RASSF9, DNASE1L1, ARMC12, USH2A, CLEC1A, CYYR1, MYC, CD320, CDC50B, MRAP, IFI27, ADA, VAMP5,
LEAP2, BRCA2, ACVRL1, TMEM17, SMOC2, PRX, SLC52A3, VANGL1, GPR146, GGT5, CA4, NHEJ1, RFC3, GGACT, PPP1R3B, COXFA4L2, SNTB1, ADGRL4, ECM1, LAYN, CYSLTR2, LAMC3, DACT2, TMEM51, VWA2,
ARHGAP6, MGST2, CCNJL, METTL18, S100A9, DEF6, FLT4, HPGD, KDR, TARBP2, PMF1, PROCR, PODN, SMIM3

Down-regulated or lower (207):
ADAMTS2 ADCYAP1 AMDHD1 ANKAR AP5B1 ARHGAP20 ARL16 ARL17A ASB13 ATL1 ATP2C2 BCS1L BEAN1 BTBD8 C1D C1QL3 C4A C4B CA12 CABP7 CACNA1I CALHM1 CAMK1G CAMKMT CATSPER2
CCDC78 CCR10 CDH18 CEP128 CHRNB2 CHRNE CIMAP3 CKMT1A CLCF1 CNIH2 COL10A1 COL11A2 CORO6 CPSF4 CYP2E1 DAB1 DCDC2B DHX35 DMKN DOCK2 DPY30 DSCAML1 DTD2 ECE2 EFCAB11
EGR2 EMX1 EPCAM EPHA5 EXO5 FAM153B FAM171A2 FAM184B FAM187A FAT2 FBLN7 FCGR2C FGF11 FKBP1B FNDC4 FOLH1 FSD1L FSTL5 GAS2L1 GDPD1 GGCT GLB1L2 GPANK1 GPD1 GPR61
GTF2H1 GYG2 HLA-DPA1 HMGCLL1 HOOK2 HYAL1 HYAL3 HYDIN IFT52 IGSF8 IZUMO4 KCNMB2 KHDC1 KLHL29 KLHL32 KLK7 KRABD2 KRABD3 KRT222 LHX6 LRFN2 MAG MDK ME3 MGAT4B
MIS18A MRPL2 MRPL32 MRPL48 MS4A14 MTBP MTERF3 MYH15 NAA38 NANOS1 NAP1L3 NIPSNAP3A NKIRAS1 NRIP2 NUTM2A OLFML2B OMA1 OR10A5 OR2H2 OTOF PAH PARVG PCDHB13 PCDHGA4 PCDHGB2
PDIK1L PDK2 PDZD9 PGBD1 PHF21B PITHD1 PLCD1 PLCH2 PRDX4 PRKG2 PROX2 PRPSAP2 PWP2 RASAL1 RITA1 RNASE10 RNF123 ROPN1B RRS1 RTKN RTN4R S100A11 S1PR5 SEC14L5 SEC31B
SEMA5B SHANK2 SHB SIGLEC14 SLC16A9 SLC25A42 SLC39A14 SLC44A5 SLC60A2 SNTG1 SNURF SORCS1 SRR STYXL1 SUSD4 SV2C SYT4 TAC3 TANGO2 TBC1D3L TCTN3 TFAP2E THEMIS2 TICRR TINCR
TMC2 TNFSF12-TNFSF13 TOM1 TOMM5 TOX3 TRIM32 TRNAU1AP TRNP1 TRUB1 TSPAN33 TYMS TYSND1 UBE2S UBXN11 ULK4 UNC119 USP17L2 USP35 WDHD1 WFIKKN1 ZIM2 ZKSCAN2 ZNF180 ZNF324 ZNF334
ZNF350 ZNF425 ZNF700 ZNF77 ZNF831 ZNF883 ZNF98

Gene set: GSE142209 Microvessels-vs-Whole Hs Brain
Study: GSE142209
